Set: SPATA33
Species: Homo sapiens
Database: Harmonizome dataset LINCS L1000 CMAP CRISPR Knockout Consensus Signatures
Description: spermatogenesis associated 33 (NCBI Entrez Gene Database, 124045)
Link: https://ncbi.nlm.nih.gov/gene/124045
Set type: gene perturbation
Association: gene-gene associations by differential expression of gene A following perturbation of gene B
Measurement: gene expression by L1000 assay

Increased expression (248):
CXCL13, MRPS16, MCOLN1, CXCL10, ATF3, MAP7, PCP4, PRAME, TLE4, CADM1, SCG5, PRUNE2, IRS2, PSAP, TMEM158, PEA15, CHGB, ACP5, COL4A6, MAGEA3, NEFH, IFITM1, SLC26A3, FOSL2, RELB,
RHOB, WARS1, SLC6A8, ATP8A1, PACSIN2, COL4A5, IL13RA2, BSG, IFI6, GBP1, TENT4A, EPHB2, TOX, TSC22D1, G6PD, SNX11, TGFBI, C1QA, FBN2, CPB1, NCF2, NCAM1, FEZ1, LAMP3, SYNGR3,
KLF11, PCSK1, SIRT3, DNAJC12, ID1, TADA2A, CXCL11, MICAL2, SEMA3C, IL2RB, SERPINI1, IFI27, ISG15, RNF167, MYO1D, ENTPD1, PSMB9, GALNT7, IVNS1ABP, RNF125, RNF144A, ALOX5AP, QPCT, JCHAIN, PTGER4,
TRIB3, ODC1, JUNB, PLAGL1, ARNT2, MARCHF6, PTPRD, DLST, AOC1, CYBRD1, TFDP2, WDR45, RNF130, CD86, AUTS2, NEBL, PAK1, OAS1, SIK1, IRF1, SNX7, SMG7, NIBAN1, LGALS3BP, ITGA3,
IL32, SCO2, C5AR1, MAGEA4, SPOCK1, DACH1, THEMIS2, POGK, HOMER3, BMP2, TREM1, CDH17, DCAF8, IFI44L, GJA1, WT1, ALDH5A1, TAX1BP3, PDE2A, RNASE6, AKR7A2, IFI35, PLVAP, SORT1, LSP1,
SNCA, DHRS11, ERAP2, H1-0, BASP1, MARCHF8, TKTL1, SEMA4C, SRD5A1, CD40, CLCA1, KCNK3, RFTN1, MICAL3, GPM6B, TIE1, GARS1, HCP5, OAS2, USP18, CHKB, ARRB2, FIS1, GANAB, GPI,
NCKAP1L, SARS1, GUCY1A1, KCNJ2, BTN3A3, SPOCK2, ANO10, APLP1, RRBP1, TRMT2B, YWHAH, EIF5A, MSLN, TUG1, TLN1, PLCB4, ASNS, LCP1, TNFRSF21, TMEM176B, MAGEA12, TAPBP, PARP12, MX1, TCIM,
AQP1, SLC7A7, IFIH1, BCAS3, CSF1R, FGL2, ZSWIM8, ZNF652, CLGN, UCHL1, SHB, COL9A2, CCDC88A, ADGRE2, MME, FZD5, SYNPO, UBE2J1, KRT20, IDO1, LYST, ITGA8, POMZP3, MUC2, GRIA2,
EIF3D, TNFSF4, LCK, KRT18, CD200, UBR4, CASP2, ROBO1, NDUFS2, POLR1D, TPM2, GNAS, IFI44, NDRG4, SMCO4, TAGLN2, CHN2, PDGFC, FOSB, OS9, PIP5K1B, ORC1, CCN3, OLFM4, ST18,
TAL1, ADAR, PCK1, DNAJC6, HEPH, IRF9, RPS6KC1, ELOVL1, DNTT, PIEZO2, MRPL40, TARP, FXYD3, TYRP1, ALAS2, DNMT3A, HYOU1, ACP3, POLR3C, MMP2, HIRA, ETHE1, FBXL7

Decreased expression (250):
HOXC6, USP7, TNC, KRT15, TFPI, SERPINF1, PERP, CXCL14, DKK1, APOD, TMT1A, CSTA, AMDHD2, NFATC3, CP, GABRP, PLAAT3, SCGB2A2, CYP1B1, MGP, ADH1B, CFD, EPS8, SDC2, EFEMP1,
IGFBP1, G0S2, AQP3, LSM5, VTCN1, AHNAK, PLIN1, MXRA5, ADIPOQ, LGALS13, PPL, C3, CRIP1, EMP1, NPM3, KRT5, PDGFRA, ABCD3, CHRDL1, NHERF1, ANXA5, SAA4, CALD1, CCL19, PITX1,
TMEM45A, TM4SF1, MYO6, FABP4, GAS1, TXN, CRK, TACSTD2, LAMP5, AGR2, DCPH1, EPCAM, PTGES, CFH, IL6ST, CILP, ADIRF, SERPINA5, SERPINB5, SCGB1D2, EMP2, THBS4, F3, IL1R1, NCK1,
NR2F2, LYZ, CRYBG1, SCGB2A1, KRT19, CCN2, SRPX, ARHGAP29, HSPA14, PDCD4, CYP1A1, HOXC10, TMEM243, APOH, PLK1, ASRGL1, DCN, MXRA8, ANXA4, SHCBP1, S100A10, SLPI, TIMM22, ELK3, ABAT,
WFDC2, ENC1, DSG3, NINJ2, APOA2, COMP, CMTM6, HS3ST1, PSCA, POSTN, CLEC2B, HMGB2, PKP2, PLAAT4, CRYZ, PPP1R1A, RPL39L, CFI, ZDHHC6, CYBA, CCL20, SCP2, GMDS, ANXA10, ASPH,
IQCK, SYNE3, PTPN13, ELOVL2, NAT1, LAMA2, HACD2, POLR2D, TCN1, ZC3HAV1, CA12, ORM1, CDS1, TBC1D9, MAMLD1, NT5E, ELF3, DSP, EMP3, IRX5, GLTP, TMEM126B, ALDH1A1, PALMD, APOA1,
DMD, LOX, GLDC, CENPE, OSR2, RPA3, KANK1, ARHGEF6, ARHGDIB, RAD9A, SERPINB3, MICB, SFRP4, MAPT, STK26, CTSG, CRISP3, MALL, PLSCR4, SSPN, EVL, TSPO, AQP5, EYA2, FPGS,
ASPN, MFAP5, ITPR3, SERPINE2, SORBS2, RBM47, SVEP1, UAP1, CTR9, AHSG, CXCL8, ECM2, FYN, LTF, DEGS1, WWP1, TPPP3, ADCY9, ALDH1A3, COL14A1, TWF2, MPZL2, ZDHHC13, CST6, CIB1,
PEG3, GOLGA8A, MDFIC, SASH1, NUPR1, CRLF1, ESRP2, MSX1, CAPN1, SCPEP1, RCN2, MPC1, PYCARD, STEAP1, KRT17, RAMP1, SERPINA3, MAD2L1, IKBKE, LY6D, BAZ1A, COL6A3, LYPLA1, PRSS12, KRT10,
GBE1, TSPYL5, TFDP1, CYB5A, MGAT2, PLEKHF2, SLC19A2, VPS35, HOXA11, VRK1, APOB, CAPZA2, NELL1, PRDX3, SERPING1, SLC38A1, OSMR, C1S, WTAP, YWHAB, HOXC4, TPSAB1, MAFB, RAB4A, MUC4
